# CPC020 MCF7 24H-5-azacytidine-10.0

Organism: Homo sapiens
Source: Enrichr library LINCS L1000 Chem Pert
Set type: genes differentially expressed after treatment with a drug or compound
Resource: https://clue.io/

Up-regulated or higher (35):
- AASS (aminoadipate-semialdehyde synthase)
- ABCF1 (ATP binding cassette subfamily F member 1)
- ABHD2 (abhydrolase domain containing 2, acylglycerol lipase)
- ADH5 (alcohol dehydrogenase 5 (class III), chi polypeptide)
- ANP32A (acidic nuclear phosphoprotein 32 family member A)
- APBA1 (amyloid beta precursor protein binding family A member 1)
- APPL2 (adaptor protein, phosphotyrosine interacting with PH domain and leucine zipper 2)
- ASRGL1 (asparaginase and isoaspartyl peptidase 1)
- ATP5F1D (ATP synthase F1 subunit delta)
- BCR (BCR activator of RhoGEF and GTPase)
- BMP10 (bone morphogenetic protein 10)
- C1orf35 (chromosome 1 open reading frame 35)
- CCR9 (C-C motif chemokine receptor 9)
- CDC14A (cell division cycle 14A)
- CYLD (CYLD lysine 63 deubiquitinase)
- DMWD (DM1 locus, WD repeat containing)
- EHD2 (EH domain containing 2)
- EIF5B (eukaryotic translation initiation factor 5B)
- ERG (ETS transcription factor ERG)
- GRID2 (glutamate ionotropic receptor delta type subunit 2)
- GZMA (granzyme A)
- HOXA10 (homeobox A10)
- HSD17B11 (hydroxysteroid 17-beta dehydrogenase 11)
- IL16 (interleukin 16)
- INPP4A (inositol polyphosphate-4-phosphatase type I A)
- NIPSNAP1 (nipsnap homolog 1)
- NR0B2 (nuclear receptor subfamily 0 group B member 2)
- NUP210 (nucleoporin 210)
- RFC2 (replication factor C subunit 2)
- SCYL3 (SCY1 like pseudokinase 3)
- SPEN (spen family transcriptional repressor)
- TM4SF1 (transmembrane 4 L six family member 1)
- UBQLN2 (ubiquilin 2)
- URI1 (URI1 prefoldin like chaperone)
- VGLL4 (vestigial like family member 4)

Down-regulated or lower (57):
ELAVL4, XK, AGK, PPAT, OXCT1, GPR12, KIFBP, CBFA2T2, BABAM2, FZD4, EVA1B, ANKRA2, DPY19L4, LHCGR, CCDC177, CCDC144A, NMRK1, CLN5, CHRDL1, CA12, LINC01565, ARRB2, NAXD, AMZ2, ABCC6,
ASS1, FLJ11292, MIF, GNB5, CASP10, ARHGAP28, BTBD1, CAPN9, ASMT, CXCR1, BET1, APBB2, EFCAB11, CCL8, ALDOC, DNAJA2, CD3G, TOR1A, CIAPIN1, BNIP3, CASKIN2, CARMIL1, WIPF2, CLCNKB, ICAM2,
NALF2, CDS2, CD4, FLAD1, CACNB1, EPAS1, DHX9
